# SCCPDH

Organism: Homo sapiens
Source: Harmonizome dataset LINCS L1000 CMAP CRISPR Knockout Consensus Signatures
Set type: gene perturbation
Association: gene-gene associations by differential expression of gene A following perturbation of gene B
Measurement: gene expression by L1000 assay

saccharopine dehydrogenase (putative).  (NCBI Entrez Gene Database, 51097)

Increased expression (249):
GPX3, AMDHD2, CXCL14, HSPB8, RBPMS, TIMP3, PLAAT3, MGP, G0S2, RGS5, SLIT2, CEBPA, BHMT2, NEAT1, DYNLL1, PPL, ADIRF, GNAS, MAFB, GNA11, FABP4, ABAT, NPY1R, SC5D, LIMCH1,
ADGRF5, RARRES2, BRD4, MET, NSMF, SMAD7, TMT1A, PDZK1, CLEC3B, SIX1, CD81, KANK2, ADGRG2, SKIC2, GUCY1A1, MGLL, ASPN, HSPA1A, NPIPA1, ANGPTL2, RHOBTB3, PPP1R1A, ATP13A3, IRAK1, FBLN2,
PKD1P1, FGFR1, TFPI, AMOTL2, MFAP4, NFIC, LRRFIP1, PFKFB3, TJP2, BST2, DPP4, HMGCS1, ANKRD11, RBM47, POLR2D, DVL1, NDN, KRT14, CCL19, IFRD2, PDPK1, CHRDL1, HMGN3, PGAM1, MCOLN1,
FBLN1, CRISPLD2, COL9A3, FSTL1, PTN, MGRN1, BGN, KRAS, KAZN, DPT, PXDC1, COL6A2, EVA1B, TNS1, LAMA5, CBX6, LTBP2, KIF14, VCAM1, FARP1, NINJ2, LY6E, ELN, SPON2, LDHB,
GAS1, PILRB, TLE2, SASH1, FAM110B, COL14A1, CBS, PROM1, S100A2, PTPN13, CXCL13, ATG2A, PDLIM2, EFNB2, AOPEP, PHACTR2, NOTCH1, ITIH5, GAPDH, MBL2, LPCAT1, SRRT, MXD4, TIMM13, STIP1,
MICAL1, DPYSL2, KLC1, PNN, ADH1B, BBX, MXRA5, PLXNB2, CRY1, ARHGAP29, KRT17, RHOD, COL16A1, LSS, ADCY9, SMC1A, SLC43A3, EIF5B, SCD, ITGBL1, PXDN, ECHDC3, TNK2, KLF13, CCNL2,
CD9, POLR2E, HOPX, GALNT14, LAMP1, CYP26B1, NCOR2, RGS16, PTBP1, IGHMBP2, TXLNA, P4HTM, CTSA, FXYD2, ABCC5, BCAT2, CREB1, CHMP6, COL4A3, RAD9A, POU2AF1, THBS4, SIDT2, DENND5A, GEM,
MIR22HG, DUSP7, HPN, AHR, ENOPH1, SCAF11, GPC3, DBN1, NFIB, PEG10, TSPAN13, SPINT1, ST3GAL1, EML3, SBF1, RRAGC, DDX39A, MYLK, MST1, PLEC, PKD2, QPRT, CHKA, IGSF3, LAMB3,
PDGFRB, AKAP12, NCK2, SPRY1, MNT, CLU, DEGS1, LYPLA2, SMPDL3A, MN1, UPF3A, CCNG2, MPRIP, ACTN4, FHIP2B, SLC29A1, AGT, FAM120A, PER3, ARHGEF7, RETREG2, PGAP6, KIF5B, CYTH1, PHGDH,
PLXND1, NID1, DHCR24, TACC3, SERPINI1, CCL4, CCNB2, PLEKHA5, RET, TBC1D16, PDGFRL, HIP1R, PMP22, DNAJA3, MAPK13, KRT16, GAREM1, TULP3, AIM2, MGAT4B, NR2F1, ABHD2, ZCCHC24, CHD4

Decreased expression (250):
S100A8, PRAME, SNCA, NTS, IKBKE, TFF3, ALCAM, TFF1, RARRES1, CLCA1, ANO10, PAK1, GUCY2C, TIMM22, ATP10B, BCL11A, PRTN3, GPX2, FCGBP, RUBCNL, CSTA, SLC12A2, GPM6A, PYCARD, FXYD3,
GYPC, CTSS, HAL, GATA6, CD200, CXCL8, PADI2, ALOX5AP, GPA33, MAP2K6, LGALS4, S100A9, S100P, CDH17, SRGN, OLFM4, KRT81, MMP12, KRT20, MYBPC1, EDEM3, PITX3, GCA, HBB, DEFA6,
NEBL, CTNNB1, ABLIM1, NOX1, UGT2B17, TMEM14B, SPINK4, NAV3, SCD5, DUOX2, FAR2, BCL2A1, OAS2, GRIA2, MRPS16, CCL20, PLEK2, DEFA5, PTPRZ1, MUC2, CREB3L1, GABRB1, MYB, POF1B, PCSK1,
KYNU, POPDC3, GAP43, TRMT2B, ANXA1, CLNS1A, NCF2, BCL2L14, F2RL1, PDE4B, RGS10, RPL36, LY75, NQO1, GJA1, NEDD9, CYP1B1, TCEAL1, DYRK4, CPA3, CERS6, CASP1, FERMT1, SYT1, VSNL1,
GASK1B, PTPRO, ADAM28, FAM171A1, MPO, SERPINE2, CD1E, EMX2, MBOAT2, TPM2, SKIC8, RNF125, PRKCA, MUC5B, AK5, TKTL1, STMN4, RELN, CEMIP, LEFTY1, PTPN22, ADGRE1, ZFP36L2, LGALS13, CARMIL1,
MCTP1, PRG2, AOC1, AKR1C3, ACP6, STK38L, CNOT4, UQCRC2, EIF1AY, TIMM9, ATP5MJ, PEA15, PCLO, SLC26A3, RPP40, GABRP, LDB3, MMP8, IRF6, RELB, LGR5, POT1, GLOD4, DLK1, LXN,
SNAPC3, LCN2, ABCG2, RPRD1A, IFT46, DAXX, SSR3, CXCL5, IL2RG, PLCB4, SDHAF3, STEAP1, EIF2D, HDAC9, COG5, NDP, HLA-DOB, P2RY14, MYOF, RNASE2, SLN, CEACAM5, DIRAS3, GFAP, SCGB2A1,
SI, CD3E, ELANE, DNAJC10, STOML2, RSL24D1, ERAP2, FCER1A, CD1B, EPS8L3, RGCC, DKK1, MNDA, TMPRSS4, EXOC5, PIGC, PGAP4, FABP7, RPS17, COQ8A, OPHN1, KCNJ2, ACP3, ATP5PD, PLP1,
STXBP6, H2AC8, ETHE1, SELENOW, KIAA1549L, GABRA5, KDM5D, CD48, THAP12, ATP8A1, GALNT12, ITGAM, CHEK2, YWHAH, SULF1, GPR37, BTNL8, BMX, DCT, CSF2RB, UPK1B, DDX11, ACSL5, AZIN1, ARHGAP15,
TPD52L1, B4GALT4, KCNN4, HBD, PDCD4, TESC, ARHGAP26, ALDH1A1, TM6SF1, LMAN1, TYRP1, LYZ, CLDN8, ANKRD6, TARBP1, CSGALNACT1, ATP8B4, TSPAN7, SCCPDH, WFDC1, ATG5, CASP2, GNA13, RAB32, SRR

Link: https://ncbi.nlm.nih.gov/gene/51097
